GW-5074
Homo sapiens, Enrichr library LINCS L1000 Chem Pert Consensus Sigs

Set type: genes differentially expressed after treatment with a drug or compound
Resource: https://maayanlab.cloud/sigcom-lincs/#/Download

Up-regulated or higher (248):
ABCF2, ACTG2, ADH1C, ADIRF, ADM, ADORA2B, AKAP12, AKR1B10, ALDH1A3, ANXA10, AQP3, ARHGDIA, ARPC1B, ARPC5L, BAZ1A, BOP1, BYSL, C1QBP, C7, CA2, CALML5, CAV2, CCDC86, CCNE2, CCT2,
CCT5, CD200, CDC25A, CDC45, CDC6, CDCA3, CDK5R1, COXFA4L2, CRABP1, CTPS1, CTSG, CXCL1, CXCL14, CXCL6, DBF4, DCTPP1, DDX10, DDX21, DDX47, DEFA4, DKC1, DNAJA3, DSCC1, DTL, DUSP6,
EDN1, EIF2S1, EIF4G1, EIF5A, ELANE, ELP5, EREG, ETS1, EXOSC2, F12, F2RL1, FABP4, FABP5, FASN, FASTKD2, FBXO5, FEN1, FHL2, FOSL1, FPGS, FXYD5, FZD6, G0S2, GAL, GALNT14,
GART, GINS1, GINS2, GINS3, GRB14, GRPEL1, GTPBP8, HAMP, HAT1, HHEX, HIRA, HMGA1, HNRNPAB, HPRT1, HSPA14, HSPA8, HSPD1, HSPH1, ID3, IDH2, IER3, IER3IP1, IFITM3, IFRD2, IGFBP2,
IMP4, KLHL23, KLK10, KLK5, KLK6, KLK7, KLK8, KRT13, KRT5, KRT6A, KRT6B, LAPTM4B, LMNB1, LMO2, LY6D, MAK16, MARCKSL1, MAT2A, MCM10, MCM2, MCM6, MMP9, MPO, MRPL12, MRTO4,
MS4A3, MT1E, MTHFD1, MYBL2, MYC, MYCBP, NAV3, NCBP1, NES, NETO2, NHP2, NIP7, NME1, NMU, NNMT, NOLC1, NOP16, NT5DC2, NUDT15, NUSAP1, NXT1, ODC1, PAICS, PAK1IP1, PBK,
PCLAF, PDAP1, PDIA3, PDSS1, PEA15, PFAS, PHLDA1, PLAC8, PLAT, PLEK2, PLN, PMM2, PNO1, POLE2, POLR1C, PPARG, PPIF, PPRC1, PRG2, PRMT1, PRMT5, PRPF4, PRTN3, PSCA, PSMA7,
PSMC3, PSMD14, PSMD6, PTPN6, PUF60, PUM3, PUS7, RAD23B, RAD51, RAD51AP1, RANBP1, RFC3, RFTN1, RFWD3, RGS5, RPIA, RPL10, RPP14, RPP40, RRM2, RRP1, RRP15, S100A8, S100A9, S100P,
SACS, SDC1, SDF2L1, SELENOT, SERPINB5, SETMAR, SHCBP1, SLC25A32, SLC43A3, SMC2, SNCAIP, SNRPB, SNRPD1, SPARCL1, SPC25, SPCS3, SPRY2, SPRY4, SRGN, SRM, SRSF7, SUV39H1, TEAD4, TEX10, TFDP1,
TIMM8A, TIPIN, TM4SF1, TMEM243, TOR3A, TPM4, TSEN2, TSR1, TUBB, TUBB4B, TUBB6, TXNDC9, TYMS, U2AF1, UBIAD1, UCK2, URB2, VRK2, WDR3, WDR43, WDR77, WT1, ZFPM2

Down-regulated or lower (237):
RSRP1 PHF21A SPINK2 GM2A SQSTM1 TM7SF2 CD300A CTSD DSP BRD8 MAP7 PLXNB2 DHX40 OLFML2B BECN1 GRN CGA FAXDC2 TMEM135 FAM8A1 PLD3 TPP1 PHF20 CCPG1 ERBB4
MAN2A2 MED13L NCF2 RETREG2 PINK1 NCOA2 KDM5D FAM117A ALDH2 NEU1 ZFAND6 ITM2A ARMCX3 AACS BTG2 SESN1 BCL2L13 TNFRSF10B FOXN3 CD86 RTN3 NPC2 RPS6KA5 GPNMB RABGAP1L
RAB5B ARHGEF18 CREB3L2 ITGAM CTSK KLHDC2 KIF1B MYO1D VPS8 HBP1 PJA2 SOS2 TUG1 DAPK1 STK26 IL10RA TLK2 COBL TMEM50A BTG1 GSDMB ABCA5 PIK3IP1 LBH NBR1
ATP2B4 MBNL2 WIPI1 DDX3Y CCNG2 DNAJC12 AMACR TSPAN13 VPS13C SRPK2 HDAC5 CEMIP ABHD4 MERTK HMGCS1 SERPINI1 ATP8A1 HSD17B11 KLHL24 RPS27L PHIP PCDH9 VPS13B DDIT4 SELL
SPG11 ABCG1 CYP1B1 SERINC5 P4HTM SGMS1 TXNIP RIPOR2 NPC1 CPNE3 TENT5A CD55 YPEL5 MYO6 CAMLG CDIPT HMOX1 TSC22D3 LTA4H EZH1 CBLB LMO3 DDIT3 ATF3 WDTC1
CPVL WWOX DEPTOR DDB2 SLC7A7 PLA2G15 MEIS1 NCOA3 PTPN22 RXRA MCTP2 TBL1X SFTPA2 RALBP1 GOLGB1 EIF1AY CLEC7A MAF VCAN NFAT5 MXRA7 PLEKHB1 PPM1H MCOLN1 CYFIP2
CTSA HECA APOD CTBS REPS2 FTH1 WDR45 DNAJB2 ANKRD11 OGA DMXL1 SLC46A3 NOTCH2 IFT20 GPATCH8 PPP2R5C GABARAPL1 BLVRB PNISR ZNF217 LUC7L3 SIRT3 FBXO2 LAMP2 PBXIP1
TNFSF4 TRPS1 UQCRB MED13 ZZEF1 PIP5K1B SECISBP2L TOB1 FOXO4 PLXNC1 SEC31B CCDC28A MKRN1 NBPF10 PLS3 SCPEP1 RPS4Y1 CALCOCO2 SPATA20 IRS2 CBX7 ASAH1 SIPA1L1 OGT ENPP4
ULK1 AMZ2 SLC12A7 DNAJB14 CCDC92 TTC3 OPTN UFL1 SELENOP LPIN1 SUN1 COL5A2 JAKMIP2 NUPR1 HMG20B MAP1LC3B BNIP3L AVPI1 DAAM1 TCIM NOTCH2NLA IGF2R GAS1 RGS1 PEG10
IGBP1 CALCOCO1 RABAC1 MARF1 CDK5RAP3 SIDT2 CREG1 DVL3 AAMDC KYNU CDK19 FN1
